Organism: Homo sapiens
Source: Enrichr library RNA-Seq Disease Gene and Drug Signatures from GEO
Set type: genes differentially expressed between conditions of a GEO RNA-seq study
Resource: http://www.ncbi.nlm.nih.gov/geo/

Up-regulated or higher (494):
AC010970, ACSL3, ACTA2, ACTB, ACTG1, ACTG2, ACTN1, ACTN4, ACTR2, ACTR3, ADAM19, ADAM23, ADAM9, ADAMTS12, ADGRA2, ADM2, AEBP1, AFAP1, AFF4, AGRN, AHR, AJUBA, AKAP12, ALDOA, AMIGO2,
ANKRD1, ANKRD11, ANXA6, APBB2, APLP2, APP, ARHGDIA, ARHGEF2, ARL4C, ARPC2, ARPC5, ARSJ, ASAP1, ASNS, ATF4, ATP1A1, ATP2A2, ATP8B1, ATXN2L, AXL, AZIN1, BACH1, BCAR1, BCAT1, BGN,
BMP1, C12orf75, C1orf198, C5orf24, CALD1, CALM1, CALM2, CALR, CALU, CANX, CAP1, CAP2, CAPN2, CARS1, CAV1, CAVIN1, CBS, CCN1, CCN2, CCPG1, CD151, CD59, CDC42BPA, CDC42EP1, CDC42EP3,
CDH13, CDH2, CDK6, CDKN2B, CDV3, CEMIP, CFL1, CFLAR, CHAC1, CLIC1, CLIC4, CLSTN2, CLTC, CNN1, CNN2, CNN3, COL18A1, COL4A1, COL4A2, COL4A5, COL5A1, COL5A3, COL6A2, COL7A1, COMT,
CORO1C, CPE, CREB3L1, CRIM1, CSDE1, CSPG4, CSRP1, CTNNA1, CTNND1, CYB5R3, CYFIP1, DAB2, DACT1, DAP, DBN1, DCBLD2, DDAH1, DDR2, DDX5, DHCR24, DKK3, DLC1, DLG1, DLGAP4, DMD,
DNAJB4, DNAJB6, DPYSL3, DSP, DST, DSTN, DYNC1H1, DYSF, ECE1, EDIL3, EEF1A1, EEF2, EHD2, EIF1, EIF2S2, EIF4G2, ENAH, ENC1, EPAS1, EPHA2, EPRS1, ERCC6, ERRFI1, ESYT1, F2R,
FADS2, FAP, FARP1, FAT1, FBLIM1, FBN1, FBN2, FEM1B, FERMT2, FHL1, FHL2, FIBIN, FILIP1L, FLNA, FLNB, FLNC, FLT1, FNDC3B, FRMD4A, FRMD6, FSTL1, FSTL3, FZD7, GADD45A, GALNT10,
GALNT2, GAPDH, GARS1, GJA1, GLIPR1, GNA12, GNAI2, GNAS, GNB1, GNG12, GPC1, GSN, GTPBP2, H3-3B, HACD2, HAPLN1, HEG1, HERPUD1, HLA-A, HMCN1, HSP90AA1, HSP90AB1, HSPA5, HSPA8, HSPA9,
HSPG2, HYOU1, IARS1, IER3, IFNGR2, IGF1R, IGF2R, IGFBP2, IGFBP5, IGFBP7, ILK, INHBA, IPO5, IQGAP1, ITGA1, ITGA11, ITGA3, ITGAV, ITGB1, ITGBL1, ITM2B, ITM2C, JAG1, KCNMA1, KCTD20,
KIF5B, KIRREL1, KLF6, KPNB1, KRT18, KRT7, KRT8, LAMA4, LAMA5, LAMB1, LAMC1, LARP1, LARS1, LASP1, LDLR, LEPR, LEPROT, LGALS1, LGALS3BP, LIMS1, LMCD1, LMO7, LMOD1, LOXL1, LOXL2,
LPP, LRP10, LRRC8A, LRRFIP1, LUM, MACF1, MAN2A1, MAP1A, MAP1LC3B, MAP4, MAP7D1, MARS1, MCAM, MCL1, MEGF6, MEST, MGLL, MICAL2, MMP14, MMP16, MN1, MSN, MSRB3, MT-CO2, MT-CO3,
MT-CYB, MT-ND1, MT-ND2, MT-ND5, MT-ND6, MTHFD2, MTRNR2L12, MXRA7, MXRA8, MYADM, MYH10, MYH9, MYL12A, MYL12B, MYL6, MYL9, MYLK, MYO1B, MYO1C, MYOF, NARS1, NAV1, NCKAP1, NCOA7, NCOR2,
NECTIN2, NEXN, NFE2L1, NIBAN2, NOTCH3, NPTN, NR2F2, NREP, NT5E, NTM, NTN4, OGT, OLFML2B, OPTN, OXTR, P3H2, PAFAH1B1, PALLD, PALM2AKAP2, PAPPA, PARVA, PAWR, PCDH10, PCK2, PCSK7,
PDE1C, PDGFRB, PDLIM1, PDLIM5, PDLIM7, PEA15, PFKP, PFN1, PFN2, PGRMC2, PHGDH, PHLDB2, PICALM, PIEZO1, PKD1, PKM, PLAT, PLAU, PLEC, PLOD1, PLOD2, PLS3, PLXNB2, PMAIP1, POSTN,
PPIA, PPP1R18, PRNP, PRSS23, PSAP, PSAT1, PTK7, PTPN11, PVR, PXDN, PYGB, RAB23, RAC1, RACK1, RAI14, RBPMS, RCAN1, RCN1, RGS4, RHOA, RHOC, RPLP1, RPS2P5, RPSA, RRAS,
RRAS2, RTN4, S100A4, SACS, SARS1, SCD, SDC2, SDC3, SEC14L1, SEMA5A, SERINC1, SERPINE1, SFRP2, SH3BGRL, SHC1, SHMT2, SIX1, SLC1A4, SLC1A5, SLC20A1, SLC20A2, SLC25A3, SLC2A1, SLC38A1, SLC3A2,
SLC44A2, SLC7A1, SLC7A11, SLC7A5, SLFN5, SLMAP, SMURF2, SORT1, SPARC, SPOCD1, SPON2, SPTAN1, SPTBN1, SREBF2, SRGN, SSC5D, SSH1, SSR3, ST6GAL2, STARD4, STC2, STK10, STK38L, SULF1, SYNE1,
SYNJ2, SYNPO, TACC1, TAGLN, TAGLN2, TARS1, TBC1D2B, TBL1XR1, TEAD1, TEAD3, TES, TGFB1, TGFB1I1, TGFB2, TGFBR1, TGM2, THBD, THBS2, TIMP3, TKT, TLE5, TLN1, TMED9, TMSB4X, TNC,
TNFRSF10B, TNFRSF12A, TNS1, TNS3, TPM1, TPM2, TPM4, TRAM2, TRIB3, TRIO, TTYH3, TUBA1A, TUBB2A, UACA, UAP1, UBC, UBE2H, UCHL1, USP22, USP53, USP9X, VASP, VAT1, VCAM1, VCAN,
VCL, VEGFA, VGLL3, VIM, VMP1, WARS1, WDR1, WNK1, WNT5A, XPOT, YARS1, YBX1, YWHAB, YWHAG, YWHAQ, YWHAZ, ZFHX3, ZFP36L1, ZYX

Down-regulated or lower (498):
ABCC3, ABI3BP, AC013461, ACAN, ADAM10, ADAM12, ADAM33, ADAMTS1, ADAMTS2, ADAMTSL1, ADARB1, ADD3, ADGRL2, ADGRL4, ADM, ADRA2A, AHNAK, AKAP13, AKR1C1, AKR1C3, ALDH18A1, ALPL, AMPD2, ANGPT1, ANPEP,
ANTXR1, ANXA2, ANXA5, APMAP, ARAP1, ARFGAP1, ARHGAP5, ARMCX2, ARPC1B, ARRDC4, ASAP3, ASPH, ASS1, ATOH8, ATP2B1, ATP8B2, B4GALT1, B4GALT5, BASP1, BCL9L, BET1L, BEX3, BNC2, BTG1, C11orf87,
C14orf132, C1GALT1, C1R, C1S, C3, CADM3, CALM3, CAMKK1, CARHSP1, CAT, CCDC8, CCDC80, CCDC85A, CCNG1, CCNL1, CD44, CD47, CD63, CD81, CD99, CD99L2, CDCA7L, CDH11, CDH6, CDIPT,
CDK14, CDKN1A, CDKN1C, CEBPD, CERCAM, CERS6, CFH, CHI3L1, CHPF, CKAP4, CLEC3B, CLMP, COL11A1, COL12A1, COL16A1, COL1A1, COL1A2, COL21A1, COL5A2, COL6A1, COL6A3, COL8A1, COMP, COPA, COPB2,
CORIN, CPM, CPZ, CRABP2, CRISPLD2, CRLF1, CRTAP, CRYAB, CSF1, CST3, CTDSP2, CTHRC1, CTSA, CTSB, CTSC, CTSD, CTSL, CXCL12, CXCL5, CXCL6, CYBA, CYBRD1, DCN, DKK1, DPH1,
DPY19L3, DSC3, DSEL, DUSP1, EBF3, EEF1B2, EEF1G, EFEMP1, EFEMP2, ELL2, ELN, ELOVL5, EMILIN1, EMP1, ENG, ENO1, EPHA5, EPHX1, EPS8, EXT2, FAM156A, FAM3C, FBLN1, FBLN2, FBLN5,
FGFRL1, FKBP10, FKBP5, FKBP7, FKBP9, FLOT1, FOSL2, FTH1, FTL, FUS, FZD1, GAA, GABRE, GALNT1, GANAB, GAS1, GAS6, GASK1B, GATD3, GCNT1, GFPT2, GFRA1, GGT5, GLG1, GLRX,
GLS, GLUL, GOLM1, GOPC, GPX7, GREM1, GSE1, GTF2IP1, GTF2IP4, H6PD, HAND2, HAPLN3, HDGF, HERC2P2, HIF1A, HIPK2, HK1, HLA-B, HLA-C, HLA-E, HMGB3, HMGN1, HMGN2, HNRNPA1, HNRNPA2B1,
HNRNPC, HOXA10, HOXA11, HOXA13, HOXA9, HS3ST3B1, HS6ST1, HSPA2, HSPB1, HSPB6, HTRA1, ID1, ID2, ID3, IFI44L, IFITM2, IFITM3, IGF2, IGFBP3, IGFBP4, IGFBP6, IKBIP, IL1R1, IL6ST, IMPA2,
IRS1, ISLR, ITGA10, ITGA5, ITSN1, JAK1, KAZALD1, KCNE4, KCNK1, KCTD12, KDELR2, KDR, KLHL29, LAMA1, LAMA2, LBH, LDLRAD4, LGR5, LMAN1, LOX, LOXL3, LOXL4, LPAR1, LPCAT1, LPIN2,
LPIN3, LSP1, LTBP1, LTBP2, LTBP3, LTBR, LY6E, MAGED1, MAGED4B, MARCKS, MELTF, MEOX2, MFAP4, MFAP5, MFGE8, MGAT1, MGST1, MKX, MLEC, MLLT1, MME, MMP2, MORF4L2, MPZL1, MRC2,
MT-CO1, MT-ND3, MT-ND4, MT1E, MT2A, MXD4, MXRA5, MYCBP2, NABP1, NBL1, NEFL, NEO1, NETO2, NFIC, NFIX, NFKBIZ, NKTR, NNMT, NOG, NOMO3, NPM1, NQO1, NRG1, NRP1, NRP2,
NSMF, NUCB1, NUCB2, OAF, OGFRL1, OLFML3, OSMR, P3H1, P3H3, P4HA3, PC, PCDH18, PCDHGC3, PCOLCE, PCOLCE2, PCYOX1, PDCD4, PDE4B, PDGFD, PDGFRA, PDIA5, PDXDC1, PDXK, PEG10, PERP,
PGF, PGM1, PIAS3, PIK3R1, PLIN2, PLIN3, PLPP3, PLXND1, PMP22, PODNL1, POLR2A, POLR2L, PPIB, PPIC, PRDX4, PRG4, PRKD1, PROS1, PTGER2, PTGFR, PTGS2, PTMA, PTPRD, PTX3, RAB13,
RARG, RCN3, RECK, ROR2, RP11-475C16, RPL10A, RPL11, RPL13, RPL13A, RPL17, RPL21, RPL23A, RPL26, RPL28, RPL3, RPL34, RPL37, RPL37A, RPL7, RPL7A, RPS11, RPS14, RPS16, RPS17, RPS18,
RPS19, RPS2, RPS23, RPS24, RPS28, RPS3, RPS3A, RPS4X, RPS6, RPS8, RRBP1, RSRP1, RUNX1, RXRA, S100A6, SAMD11, SAMD5, SAR1A, SCARF2, SCRG1, SCUBE3, SDF4, SEC13, SEMA3B, SEMA3C,
SEMA3F, SEMA7A, SERPINB2, SERPINB7, SERPINE2, SERPINF1, SERPINH1, SF3B1, SGCD, SGK1, SH3BP4, SH3PXD2B, SHISA9, SLC17A9, SLC1A3, SLC25A6, SLC26A6, SLC38A2, SLC44A1, SLC6A6, SLFN11, SLIT3, SMAD3, SMAD6, SMARCA2,
SOCS3, SOD2, SPOCK1, SRGAP1, SRM, SRPRA, SRPX, SRSF11, SSR2, SSTR1, STAT2, STEAP3, STEAP4, STXBP5, SULF2, SVEP1, TBC1D16, TBX15, TBX2, TCEAL3, TCEAL4, TCEAL9, TCIRG1, TEK, TENM2,
TENM3, TENT5A, TFPI2, TGFBI, THBS1, TIMP1, TINAGL1, TK1, TM4SF1, TMSB10, TNFAIP2, TNFRSF1A, TNPO1, TNRC18, TNS2, TOM1, TOP2A, TP53I3, TPT1, TRAM1, TSLIG3A, TSPAN18, TSPAN4, TTC3, TUB,
TUBA1B, TUT4, TWIST1, TXNDC5, TXNIP, UNC5B, URB1, VASN, VEGFC, VKORC1, WSB1, XYLT1, ZBTB1, ZBTB16, ZCCHC24, ZEB1, ZFHX4, ZFP36L2, ZHX3, ZIC1, ZMIZ1, ZNF395, ZRANB2

Gene list: Li-Fraumeni Syndrome Mesenchymal Stem Cells GSE58123
Study: GSE58123
